Organism: Homo sapiens
Source: Enrichr library LINCS L1000 Chem Pert
Set type: genes differentially expressed after treatment with a drug or compound
Resource: https://clue.io/

Up-regulated or higher (35):
- GATA2 (GATA binding protein 2)
- RAMP1 (receptor activity modifying protein 1)
- HSPA2 (heat shock protein family A (Hsp70) member 2)
- ACKR3 (atypical chemokine receptor 3)
- SLC5A3 (solute carrier family 5 member 3)
- RPS27L (ribosomal protein S27 like)
- IL1R1 (interleukin 1 receptor type 1)
- STON1 (stonin 1)
- HERPUD1 (homocysteine inducible ER protein with ubiquitin like domain 1)
- GPER1 (G protein-coupled estrogen receptor 1)
- TBX3 (T-box transcription factor 3)
- GM2A (ganglioside GM2 activator)
- PLPP3 (phospholipid phosphatase 3)
- CA12 (carbonic anhydrase 12)
- ZMIZ1 (zinc finger MIZ-type containing 1)
- CTSB (cathepsin B)
- IGFBP5 (insulin like growth factor binding protein 5)
- SLC47A1 (solute carrier family 47 member 1)
- GREM1 (gremlin 1, DAN family BMP antagonist)
- SLC7A8 (solute carrier family 7 member 8)
- ID3 (inhibitor of DNA binding 3)
- AKR1C3 (aldo-keto reductase family 1 member C3)
- NFKBIA (NFKB inhibitor alpha)
- CD38 (CD38 molecule)
- FTH1 (ferritin heavy chain 1)
- ALDH1A1 (aldehyde dehydrogenase 1 family member A1)
- PBX1 (PBX homeobox 1)
- DNAJB2 (DnaJ heat shock protein family (Hsp40) member B2)
- FBLN1 (fibulin 1)
- ANXA4 (annexin A4)
- SOX13 (SRY-box transcription factor 13)
- GPNMB (glycoprotein nmb)
- ST6GAL1 (ST6 beta-galactoside alpha-2,6-sialyltransferase 1)
- ENO2 (enolase 2)
- C1S (complement C1s)

Down-regulated or lower (68):
ADORA2B, ADRB2, AGTR1, ALOX5, ALOX5AP, AREG, ATP2B1, AZGP1, CCND1, CD36, CEP15, CSTA, CXCL8, CYBA, DUSP4, DUSP6, EGR3, EMP1, ENC1, EPHA2, EREG, ETV5, F2RL1, FJX1, FOSL1,
FSCN1, HBEGF, HES1, HMGA2, IER3, IL32, IL7R, KCTD12, KLF10, KLF6, LGALS3BP, MAFF, MAP7, MOCOS, MYC, NAV3, NIBAN1, NR4A2, PCSK1, PDP1, PHLDA1, PHLDA2, PIP, PLAT, PLAUR,
PMAIP1, PRKACB, PRKAR2B, PTX3, RNH1, SLC39A6, SMURF2, SOX9, SPRY2, SRD5A1, ST6GALNAC5, STEAP1, STX1A, THBS1, TLR4, TM4SF1, TUBB6, WWTR1

Gene set: LJP005 MDAMB231 3H-PD-0325901-10
